Organism: Homo sapiens
Source: Enrichr library LINCS L1000 Chem Pert
Set type: genes differentially expressed after treatment with a drug or compound
Resource: https://clue.io/

Up-regulated or higher (83):
- ABAT (4-aminobutyrate aminotransferase)
- ADGRG2 (adhesion G protein-coupled receptor G2)
- AGTPBP1 (ATP/GTP binding carboxypeptidase 1)
- ANXA3 (annexin A3)
- APOD (apolipoprotein D)
- AREG (amphiregulin)
- AURKA (aurora kinase A)
- BIRC3 (baculoviral IAP repeat containing 3)
- BST2 (bone marrow stromal cell antigen 2)
- C1QB (complement C1q B chain)
- C7 (complement C7)
- CCN1 (cellular communication network factor 1)
- CITED2 (Cbp/p300 interacting transactivator with ED-rich tail 2)
- CXCL2 (C-X-C motif chemokine ligand 2)
- CXCL3 (C-X-C motif chemokine ligand 3)
- CXCR4 (C-X-C motif chemokine receptor 4)
- DKK1 (dickkopf Wnt signaling pathway inhibitor 1)
- EFNA1 (ephrin A1)
- EMP3 (epithelial membrane protein 3 (MAM blood group))
- FASTKD5 (FASTK mitochondrial RNA regulator 5)
- GADD45B (growth arrest and DNA damage inducible beta)
- GAGE3
- GNAS (GNAS complex locus)
- GRWD1 (glutamate rich WD repeat containing 1)
- H1-2 (H1.2 linker histone, cluster member)
- H2AC11 (H2A clustered histone 11)
- H2AC6 (H2A clustered histone 6)
- H2AC8 (H2A clustered histone 8)
- H2BC10 (H2B clustered histone 10)
- H2BC12 (H2B clustered histone 12)
- H2BC12L (H2B clustered histone 12 like)
- H2BC21 (H2B clustered histone 21)
- H2BC4 (H2B clustered histone 4)
- H2BC5 (H2B clustered histone 5)
- H2BC6 (H2B clustered histone 6)
- H2BC7 (H2B clustered histone 7)
- H2BC8 (H2B clustered histone 8)
- H2BC9 (H2B clustered histone 9)
- H3C10 (H3 clustered histone 10)
- HEXIM1 (HEXIM P-TEFb complex subunit 1)
- HLA-DQA1 (major histocompatibility complex, class II, DQ alpha 1)
- ICAM4 (intercellular adhesion molecule 4 (Landsteiner-Wiener blood group))
- ID1 (inhibitor of DNA binding 1)
- IFI27 (interferon alpha inducible protein 27)
- IL1RAP (interleukin 1 receptor accessory protein)
- INHBB (inhibin subunit beta B)
- KCNK1 (potassium two pore domain channel subfamily K member 1)
- KIF14 (kinesin family member 14)
- KIF20A (kinesin family member 20A)
- MAGEA1 (MAGE family member A1)
- MGP (matrix Gla protein)
- NFKBIA (NFKB inhibitor alpha)
- NPTX2 (neuronal pentraxin 2)
- NXN (nucleoredoxin)
- ODC1 (ornithine decarboxylase 1)
- PABPC4 (poly(A) binding protein cytoplasmic 4)
- PACSIN3 (protein kinase C and casein kinase substrate in neurons 3)
- PAN2 (poly(A) specific ribonuclease subunit PAN2)
- PCM1 (pericentriolar material 1)
- PLK1 (polo like kinase 1)
- PLK2 (polo like kinase 2)
- POLG2 (DNA polymerase gamma 2, accessory subunit)
- PPT1 (palmitoyl-protein thioesterase 1)
- PROM1 (prominin 1)
- PRPF4 (pre-mRNA splicing tri-snRNP complex factor PRPF4)
- PTGER4 (prostaglandin E receptor 4)
- PTHLH (parathyroid hormone like hormone)
- RAB29 (RAB29, member RAS oncogene family)
- RNASET2 (ribonuclease T2)
- S100P (S100 calcium binding protein P)
- SAP30 (Sin3A associated protein 30)
- SLC7A5 (solute carrier family 7 member 5)
- SRGN (serglycin)
- STK17B (serine/threonine kinase 17b)
- STOM (stomatin)
- TBPL1 (TATA-box binding protein like 1)
- TFF1 (trefoil factor 1)
- TGFB1 (transforming growth factor beta 1)
- TIPARP (TCDD inducible poly(ADP-ribose) polymerase)
- TPD52L1 (TPD52 like 1)
- TUSC3 (tumor suppressor candidate 3)
- UBE2S (ubiquitin conjugating enzyme E2 S)
- VAMP1 (vesicle associated membrane protein 1)

Down-regulated or lower (85):
SLC1A1 MCM2 CDK1 RGS4 GALNT1 GATM COL6A1 WNT5A IGKV4-1 HLA-DQA1 DPP4 POLE2 AKR1B10 TOMM70 WEE1 CYB5A EGFR EIF5A ADAM10 EXPH5 IGHD UBE2C PDZRN3 TRIM2 DTL
PLAT DEFB1 LRRC17 TRAF5 FIS1 ALDH3A2 RCAN1 BMPR1A CDK14 MMP1 STC1 CSTA ENO2 HMGA2 HS3ST1 IFI16 NAMPT MCM6 PPIF S100A2 MBP IGKV1-5 TRIB2 FMO2 GPNMB
SMAD1 H4C3 ALDOA AK4 GAS7 SFN CAMK2N1 S100A7 ZWINT CHEK2 TOP2A NRGN MARCKS TMEM45A RNASE4 MME HPGD ARHGAP32 FAR2 CA12 COPS7A ANK3 FRY CRISP3 HNMT
IDH2 COL1A1 CPD RETREG1 ADH1B MAPKAPK3 PDLIM1 NREP MSX1 LOX

Set: LJP008 PC3 24H-MK-1775-10
